Genes Changed In Blood From The 75 Wk Vs 40 Wk MJD84.2 Mice GSE108069
Homo sapiens, Enrichr library HDSigDB Human 2021

Study: GSE108069
Set type: gene signatures collected for Huntington's disease research
Resource: https://www.hdinhd.org/

Genes (84):
- ADGRF1 (adhesion G protein-coupled receptor F1)
- ANKK1 (ankyrin repeat and kinase domain containing 1)
- ANXA11 (annexin A11)
- APOL1 (apolipoprotein L1)
- APOL2 (apolipoprotein L2)
- APOL3 (apolipoprotein L3)
- APOL4 (apolipoprotein L4)
- BTBD2 (BTB domain containing 2)
- CALCOCO1 (calcium binding and coiled-coil domain 1)
- CALML3 (calmodulin like 3)
- CASP12 (caspase 12 (gene/pseudogene))
- CCL21 (C-C motif chemokine ligand 21)
- CCN3 (cellular communication network factor 3)
- CD4 (CD4 molecule)
- CHGB (chromogranin B)
- CLDN23 (claudin 23)
- CRB2 (crumbs cell polarity complex component 2)
- CSTA (cystatin A)
- CYSRT1 (cysteine rich tail 1)
- DEFB1 (defensin beta 1)
- EFEMP1 (EGF-like fibulin extracellular matrix protein 1)
- ELF3 (E74 like ETS transcription factor 3)
- EMP1 (epithelial membrane protein 1)
- EPHB3 (EPH receptor B3)
- EPN3 (epsin 3)
- FOLR1 (folate receptor alpha)
- FRK (fyn related Src family tyrosine kinase)
- FUT9 (fucosyltransferase 9)
- GJC2 (gap junction protein gamma 2)
- H3C13 (H3 clustered histone 13)
- H3C14 (H3 clustered histone 14)
- H3C15 (H3 clustered histone 15)
- HEY1 (hes related family bHLH transcription factor with YRPW motif 1)
- HOXD4 (homeobox D4)
- HSPB6 (heat shock protein family B (small) member 6)
- IL33 (interleukin 33)
- KCNH2 (potassium voltage-gated channel subfamily H member 2)
- KLF13 (KLF transcription factor 13)
- KRT13 (keratin 13)
- KRT19 (keratin 19)
- KRT23 (keratin 23)
- KRT6A (keratin 6A)
- KRT6B (keratin 6B)
- KRT6C (keratin 6C)
- MAB21L4 (mab-21 like 4)
- MAL (mal, T cell differentiation protein (MAL blood group))
- MAL2 (mal, T cell differentiation protein 2)
- MOBP (myelin associated oligodendrocyte basic protein)
- MUC21 (mucin 21, cell surface associated)
- MUC4 (mucin 4, cell surface associated)
- NUCB1 (nucleobindin 1)
- PACSIN1 (protein kinase C and casein kinase substrate in neurons 1)
- PDLIM4 (PDZ and LIM domain 4)
- PHF2 (PHD finger protein 2)
- PITPNM2 (phosphatidylinositol transfer protein membrane associated 2)
- PKD1L1 (polycystin 1 like 1, transient receptor potential channel interacting)
- PLET1 (placenta expressed transcript 1)
- PLPP1 (phospholipid phosphatase 1)
- PRSS22 (serine protease 22)
- PRSS27 (serine protease 27)
- PSCA (prostate stem cell antigen)
- PTGDS (prostaglandin D2 synthase)
- PTPA (protein phosphatase 2 phosphatase activator)
- SCG3 (secretogranin III)
- SERPINB11 (serpin family B member 11)
- SLC1A1 (solute carrier family 1 member 1)
- SLC25A48 (solute carrier family 25 member 48)
- SLC26A7 (solute carrier family 26 member 7)
- SLC28A3 (solute carrier family 28 member 3)
- SLC47A1 (solute carrier family 47 member 1)
- SLC47A2 (solute carrier family 47 member 2)
- SLC5A1 (solute carrier family 5 member 1)
- SLC5A8 (solute carrier family 5 member 8)
- SLC6A14 (solute carrier family 6 member 14)
- SOWAHB (sosondowah ankyrin repeat domain family member B)
- TM4SF1 (transmembrane 4 L six family member 1)
- TMEM125 (transmembrane protein 125)
- TMPRSS11F (transmembrane serine protease 11F)
- TMPRSS11GP (transmembrane serine protease 11G, pseudogene)
- TREX2 (three prime repair exonuclease 2)
- TRIM55 (tripartite motif containing 55)
- TSPAN12 (tetraspanin 12)
- UPK1B (uroplakin 1B)
- UPK3BL1 (uroplakin 3B like 1)
